BRD-K37764012_PF-3758309_HA1E_24_h_0.04_um
Homo sapiens, Harmonizome dataset LINCS L1000 CMAP Signatures of Differentially Expressed Genes for Small Molecules

Set type: small molecule perturbation
Association: gene-small molecule associations by differential expression of gene following small molecule perturbation
Measurement: gene expression by L1000 assay

Increased expression (51):
NEBL, TUBB2A, WDTC1, STXBP1, TOX3, SLC6A14, TSPAN13, HLA-A, MAOB, HTATIP2, NPR3, SERPINB1, STOM, ATP9A, SORBS1, MAP7, IMPA2, BPHL, HOXC6, CPT1A, ABCG1, RRAGD, ADGRG2, PURA, BTBD3,
PI3, DSP, SYNM, QPCT, CEACAM5, NQO2, GNB5, GMDS, H2BC12, AREG, SERPINB6, LRRC41, HLA-C, H2BC5, CBR3, ACTA2, CCL18, HOPX, S100A7, HPGD, MGLL, JAK1, CEACAM6, H2BC12L, GSTP1,
EPS8

Decreased expression (85):
1060P11.3, ACAT2, ACKR3, ALOX5, ARHGAP29, ARHGDIB, ARMCX2, C3, CA1, CCL2, CDH2, CDH6, CFB, CLEC2B, COL4A5, COL6A1, CXCL1, CXCL8, DLK1, DOK5, EVI2A, F3, FCGBP, FCN1, FGL2,
FN1, GASK1B, GLRX, GUCY1B1, IGFBP1, IGFBP3, IGFBP5, IGHD, IGHM, IGKV1-5, IGL, IGLJ3, IL1R1, IL6, INSIG1, JCHAIN, KRT23, LEF1, LGALS3BP, LIPG, LOX, LYZ, MAFB, MNDA, MOK,
MRPL19, MYC, MYO10, NAMPT, PAN2, PAX8, PHGDH, PKIA, PLAT, PLAU, PLCB1, POU2AF1, PSAT1, PSPH, PTGS1, PYCR1, RAC2, RASA1, RGS4, RRM2, RTN2, S100A1, SCD, SCG5, SEC24D,
SERPINB2, SERPINE1, SHMT2, STC1, TFPI2, THBS1, UCP2, WT1, XIST, ZFPM2
